Organism: Homo sapiens
Source: Enrichr library LINCS L1000 Chem Pert Consensus Sigs
Set type: genes differentially expressed after treatment with a drug or compound
Resource: https://maayanlab.cloud/sigcom-lincs/#/Download

Up-regulated or higher (246):
ABLIM1, ACE2, ACOX2, ACSM3, ADIRF, AGA, AGL, AK4, AKAP12, ALDH1A1, ALDH1A3, ANKRD49, ANXA2, AP1S1, APOBEC3B, APOBEC3G, APOC1, APOC2, ARL4A, ARMCX6, ARPC5, ARPC5L, ASRGL1, ATP6V1D, BAMBI,
BATF3, BHLHE41, BSPRY, BTK, C1S, CA2, CALCOCO2, CAMK2N1, CAPG, CAPN1, CARHSP1, CARMIL1, CASP10, CAV2, CCNB2, CCND2, CCNO, CCR2, CD3D, CD48, CD52, CDC42, CDC42SE1, CDCA4, CEACAM7,
CETN2, CFI, CHMP4A, CHMP6, CIAO3, CISH, CKS2, CLEC11A, COMMD3, CPM, CRIP1, CRIP2, CRP, CRYBG1, CRYM, CSGALNACT1, CSTA, CYCS, CYP2E1, DACH1, DDAH2, DEFB1, DHCR24, DLD, DNAJC9,
DNTT, DRC9, DUSP5, EFCAB11, EFNB2, EIF5, EIF5A, ELF3, EMC3, ENC1, ERBB4, ERGIC2, EXOSC4, FAM171A1, FGFR4, FTH1, FUCA1, FXYD2, GALNT1, GGCT, GGT1, GLDC, GNA15, GPRC5A, GRAMD1C,
GSTP1, GTPBP8, HDHD3, HIGD1A, HLA-DMB, HLA-DQA1, HLA-DQB1, HPGD, HPSE, HSD11B1, ICAM2, ID2, IFI27, IFIT5, IFITM1, IGFBP6, IL13RA2, IL32, INPP4B, IQCK, IQGAP2, ITGB1BP1, ITGB3BP, ITGBL1, ITPR1,
JPT1, KCNJ16, KLK10, LAMP5, LAT2, LCN2, LDHB, LGALS1, LGALS3, LMO2, LMO4, LSM5, LST1, LTA4H, LY6D, LY86, MAL, MALL, MAOB, MAPKAPK3, MCTS1, MDK, MEF2C, MGST3, MLF1,
MNAT1, MRPL48, MRPS16, MUC16, MYB, MYL6B, MYO6, NAT1, NBL1, NDP, NFIB, NHERF1, NID2, NME5, NMU, NOS3, NPC2, NPY, NQO1, NT5E, NUDT4, NUP107, OLFM4, OPTN, OXSM,
PADI2, PALMD, PCLO, PER2, PHYH, PI3, PLAAT3, PLAAT4, PLGRKT, PON2, PPP1R13B, PRPF4, PSIP1, PSMA6, RASGRP1, RBM47, RBP1, RESF1, RGS1, RGS4, RHCG, RNF167, RPL39L, RPP38, RPS5,
RRAS2, S100A12, S100A7, S100A9, SCD, SCEL, SDC1, SELL, SERPINE2, SHB, SLC25A14, SLC37A4, SLC39A4, SLC3A1, SLC47A1, SLC4A4, SLPI, SMAGP, SNAP25, SPA17, SPRR2B, SPRR3, SSPN, STAP2, STEAP1,
SULF1, SYT1, TBC1D9, TCEAL9, TCIM, TFPI2, TM4SF1, TMEM135, TMOD1, TNFAIP3, TSPAN8, TSPYL5, UCHL1, UQCRH, VAMP7, VAV3, VBP1, ZBED2, ZDHHC4, ZDHHC6, ZNF410

Down-regulated or lower (246):
APOD L1CAM CSPG4 PBX3 NPIPB3 SLC29A1 ACOT9 BCL2A1 ZNF160 TBCB ACKR3 MUC2 ADGRG6 ADGRE5 ITGB1 SST ZHX2 IRF8 EEF1A2 SMC1A TNFRSF1A GPNMB OLFML2A OBSL1 FBL
SH3BGRL3 SIDT2 LEF1 MX2 TOX3 COQ8A KLF9 TCTA AQP3 PIK3CA PELI1 PHACTR2 ADGRG2 FARP1 LPP AHNAK2 SGCE RAMP1 GPC3 TMEM176B PDGFC PTPRC NPDC1 COL15A1 ARHGEF40
ATXN7 DEGS1 CFD AZGP1 SPRED2 ANGPTL2 GREM1 TIMP3 TIMM9 ITGA6 REV3L INSM1 MPPED2 FN1 TFF1 CD44 ABCG1 ZNF652 BEX3 ASAP2 DCK PAM PSG5 GALNT2 ATP2A2
EHBP1 ANGPT1 TUBB2A PACSIN2 PGAM1 PGRMC2 ITIH5 ADARB1 TFF3 TNS3 NLGN4X RGS5 RABAC1 SLC2A1 RSF1 NPTN SFTPC FBN2 UCK2 POSTN PRTN3 SYNM ABHD2 RNF128 BPHL
ZNF804A SPP1 FBXL12 RUVBL1 TFPI LY6E NES ASPH YME1L1 FBXO11 MATN2 IGF2BP3 ADM LRIG1 ST6GAL1 CD40 DENND5A TSPAN13 ZNF512B FCGBP PLXNA1 GNAS TRIM9 CD36 CREB1
LOXL2 TCF7L1 COL4A6 SFTPA2 SWAP70 TARDBP CTSD ANXA10 SMTN DMD CREB3L1 TMEM131L MYH9 SNTB1 MAP7 SERPINA1 SCD5 MTCL1 TGFBR2 PRKDC TGFBR3 BCAM NCK2 DST SPIB
TAGLN MGLL DNAJA3 LITAF BTBD3 CAVIN3 MAEA PDLIM5 ACTN4 FABP4 SLIT2 ENPP1 FGG CD14 PEG10 MMP12 RTN2 ANPEP TXNIP FAM3C MAP4K3 SPRY2 COL4A5 DSP PLXND1
SELENOP CHGB RET A2M TMEM158 SPON2 ITGB2 OSBPL10 SLCO4A1 TNC EPB41L3 MYLK PLAT RGCC MBP CTSE ZNF395 TENT4A SH3BP4 COTL1 RGS13 CCDC88A RNF115 RUNX1T1 DIPK1A
NCSTN IKZF1 SRPX APLP2 LYN MUC5AC AKR1C1 ACTG2 SLC43A3 NFATC1 TMEM131 DCLK1 GBP2 TNFRSF10B ZNF586 MIA PTPRZ1 ATP2A3 PLXNB2 FBXW12 MCAM G3BP1 KDR DLC1 INPP5A
PLXDC1 TUBB2B NOTCH1 DEK SDCBP EDNRB GPER1 TGFBI OLFM1 TRIO SDC3 PLPP3 NCOR2 RBPJ LAMA4 CYFIP2 SCG2 PDGFD NIT1 SAMD4A SCUBE2

Gene list: Tetracaine
